Duchenne muscular dystrophy DOID-11723 human GSE6011 sample 674
Homo sapiens, Enrichr library Disease Perturbations from GEO

Study: GSE6011
Set type: genes differentially expressed in disease samples or models against controls
Resource: http://www.ncbi.nlm.nih.gov/geo/

Up-regulated or higher (363):
A2M, ACKR1, ACTB, ACTC1, ACTG1, ACTR3, ADA2, ADAP2, ADAR, ADIPOQ, ADIRF, AGPAT5, AK1, ALDH1A1, ANXA1, ANXA2, ANXA2P2, ANXA5, APOC1, ARMCX1, ARMCX6, ARPC1B, ARPC3, ASPN, ATP1A1,
ATP1B3, ATP9A, B2M, BGN, BLOC1S5, BST2, BTG1, BTN3A2, C1QA, C1QB, C1R, C1S, C3, C4A, CAPN6, CAPZA1, CASQ2, CCL2, CD14, CD163, CD302, CD63, CD74, CD81, CD99,
CDK2AP1, CDKN1A, CFD, CFH, CFHR1, CFL1, CHRDL1, CHRNA1, CILP, CKB, CLEC2B, CLEC3B, CLEC7A, CLIC1, CMTM6, CNN3, COL15A1, COL1A1, COL1A2, COL3A1, COL5A1, COL5A2, COL6A2, COL6A3, COLEC12,
COTL1, CPA3, CPVL, CRIP1, CRIP2, CSF1R, CST3, CTSB, CTSK, CXCL12, CXCL14, CYB5R3, CYP2J2, DAB2, DCLK1, DCN, DDAH2, DDN, DLK1, DPT, DPYSL2, DSTN, DYNLL1, DYNLT3, ECM2,
EEF1A1, EEF1A1P9, EFEMP1, EFHD2, EIF1AY, EIF2AK2, ELN, EMP3, ENO1, F13A1, FABP4, FABP5, FAM3C, FBXW12, FGL2, FOLR2, FOS, FRZB, FSTL1, FTL, GADD45A, GBP2, GJA1, GMFG, GNG10,
GPC4, GPNMB, GPSM2, GRN, HACD1, HCLS1, HEXB, HIF1A, HLA-A, HLA-B, HLA-C, HLA-DMA, HLA-DPA1, HLA-DPB1, HLA-DQA1, HLA-DRA, HLA-DRB1, HLA-DRB3, HLA-DRB5, HLA-E, HLA-F, HMGN1, HOMER1, HSD17B11, HSPA1B,
HSPB3, HSPB8, HTRA1, IER2, IFFO1, IFI16, IFI27, IFI30, IFI35, IFI44, IFI44L, IFI6, IFIT1, IFIT3, IFITM1, IFITM2, IFITM3, IGF1, IGFBP3, IGFBP4, IL10RA, IL17B, IRF7, IRF9, ISG15,
ISLR, ITGB2, JAM2, JAM3, JPT1, JUNB, KCTD12, KDM5D, LAMB2, LAP3, LAPTM5, LASP1, LGALS3, LGALS3BP, LGMN, LHFPL6, LINC01140, LIPA, LOC100133583, LOXL1, LPAR6, LRRC17, LUM, LY6E, LY96,
LYZ, MAGED1, MAGED2, MAN2B1, MCUB, MEST, MFSD1, MGP, MIF, MIR21, MIR22HG, MLLT11, MMP2, MRC1, MS4A4A, MS4A6A, MSN, MTHFD2, MVP, MX1, MXRA5, MXRA7, MXRA8, MYBPH, MYH3,
MYH8, MYL4, MYL5, MYL6B, MYOF, MYOG, NBPF10, NBPF15, NDN, NES, NME1-NME2, NMI, NNMT, NOP53, NOTCH2NLA, NPC2, OGN, OLFML1, OLFML2B, OLFML3, OXCT1, P4HA2, PABPC1, PANX1, PARP12,
PCLAF, PCOLCE, PDGFRL, PDIA3, PENK, PFN1, PLA2G2A, PLAAT4, PLAGL1, PLEKHO1, PLIN3, PLSCR1, PLSCR4, PLTP, PLVAP, POSTN, PPIA, PPIB, PPT1, PRCP, PRDX4, PROS1, PRR16, PRUNE2, PSMB8,
PSMB9, PSME1, PSME2, PTGDS, PTMA, PVALB, RAB31, RCN1, REEP1, RGS2, RLIM, RNASE6, RNASET2, RND3, RPL3, RPLP0, RPLP0P6, RPS4Y1, RSAD2, RUNX1-IT1, S100A1, S100A10, S100A11, S100A4, S100A6,
SAT1, SCT, SDCBP, SELENOP, SERPINA3, SERPINB1, SERPINE2, SERPINF1, SERPING1, SGCE, SH3BGRL, SH3BGRL3, SLC25A5, SLC25A6, SNX7, SPARC, SPOCK1, SPP1, SRGN, SRPX, SSR4, STAB1, STAT1, SYNE3, TAP1,
TBCB, TCEAL9, TENT5A, TGFBI, TGIF1, THBS2, THBS4, TIMP1, TMEM123, TMEM158, TMEM176A, TMEM176B, TMSB10, TMSB4X, TNNT2, TPBG, TPPP3, TPSAB1, TPSB2, TRIM22, TRMT112, TSPAN13, TUBA1A, TUBA1B, TUBA1C,
TUBB6, TULP4, TYROBP, UBE2L6, UBE2S, UCP2, VAMP8, VCAM1, VCAN, VIM, VSIG4, ZFP36, ZFP36L2

Down-regulated or lower (237):
EIF1AX, PDP1, RPA1, SETBP1, ACO2, NFU1, BSG, EIF4B, IRS1, CKMT2, UBE2D1, HMGCL, SCN1B, PPM1B, GREM2, PPP1R3C, MFN2, PXMP2, STARD7, PPP3CA, MDH1, CA2, ZFAND5, ZNF91, ECHDC3,
RPL3L, SAMM50, DCUN1D2, RAF1, HSP90AA1, RXRG, CYC1, MN1, TXNIP, SLC19A2, PHYH, PGAM2, UBE2E3, SLC47A1, VDAC1, GBE1, UCP3, IMPA2, LRPPRC, IDH3A, FBP2, OSBPL11, ART3, OGDH, GMPR,
RGCC, PDLIM1, OSBPL9, CITED2, CDKN1B, SUCLA2, USP25, SUCLG2, ECI2, RASA4B, MTUS1, PDK4, CLIC5, DEK, RAD23A, PPIF, PREB, CACNA1S, SLC29A2, ATP1A2, ABCD3, PANK4, PTP4A1, H1-0, GRB10,
FHL3, ACADM, HBB, DLAT, RAB21, EIF4EBP3, PKIA, PDLIM2, PBX1, KPNA4, PFKFB1, NDUFA10, ADSL, NNT, PHTF2, GLUL, LRRC47, PDK2, SNTA1, MYBPC2, HADHB, TACC2, SMPDL3A, HSPA9, PRPF8,
KLF10, ALDH2, PTPN3, TRIP10, TBC1D4, ACSL1, AMPD1, UBE2G1, DMD, NDUFS8, SYPL1, DLD, PPP1R3A, RYR1, MRPL34, PPARGC1A, TUBG1, LOC653513, CS, PHKA1, GOT2, ASB8, ECHDC2, NDUFS7, UCKL1,
XIST, TUBA4A, AQP4, ACKR3, INHBB, HADHA, PPP1R1A, KPNA3, ENO3, PER3, ECH1, LMOD1, MYH1, GPD1, FABP3, VEGFD, PLAAT1, CHIT1, ALAS1, COX5A, CAPN3, FKBP5, DCXR, CYCS, OSBPL1A,
VEZF1, CHRNB1, NMRK2, SESN1, ACAT1, ETFA, KCNJ2, SLC25A12, PFKFB3, SLC25A36, UBE2B, HBG2, LRRC2, BCL6, NR1D2, HSPA2, NRAP, RHOBTB1, MYH6, EFNB2, ACADVL, ACOT2, FHOD1, RASA4CP, USO1,
DNAJB6, FBXO40, HPN, PPP1R2, MLYCD, NDUFS1, MPZ, PAIP2B, FBXO3, IER5, SLC25A4, G0S2, H1-2, LPL, MTHFD1, PGM1, DHCR24, BNIP3, UBAC1, GPD1L, PYGM, FYCO1, MYH7, PCYOX1, COQ8A,
ITGB6, CLIP1, PCNT, NEK7, VEGFA, LPIN1, MRPS7, BHLHE41, IDI1, GHR, ETFDH, MKNK2, GOT1, PLN, EIF3J, MID1IP1, BLVRB, UNC13B, GAMT, OPTN, IMMT, HMGCS2, NEAT1, MAOB, WDR47,
PIK3R1, IL32, ENDOG, TNNT1, DBNDD2, LRRC20, CBX7, MT1X, CAP2, HBA1, CPEB3, SYNE2
